Mouse cerebellum 6 months vs 21 months GDS4153 aging:75
Mus musculus, Enrichr library Aging Perturbations from GEO

Study: GDS4153
Set type: genes differentially expressed between older and younger samples
Resource: http://www.ncbi.nlm.nih.gov/geo/

Up-regulated or higher (132):
Podxl2, Lyz2, Zbtb16, Golga7b, Ppl, Rtl8a, Gna11, Irs2, Samd12, Rph3a, Ptprn, Shank3, Dtx3, Pym1, 6720407P12Rik, Tyrobp, Shf, Gpr162, Inpp5j, Ctsd, Grk2, Vmn1r44, Cic, Gfap, Clec7a,
Mt2, Ccdc3, Gnai2, Lgals3, Wfdc15a, Dao, Klc2, Depp1, Mt3, Ldb1, Tle5, Gm6030, Lce3b, Cdkn1b, Pakap, Ctse, Zfp385a, Rara, C1qa, Usp18, Maz, Hmga1b, Dnajb14, Brd2, Ctxn3,
Cd74, Tmcc2, Csdc2, C3, Spdef, Fxyd1, Epn1, Slc17a7, Agt, Ago2, Syp, Arhgdia, Tubb4a, Atp1b2, Palm, Mpeg1, Nfic, Serpina1c, Ly6a, Scrt1, Plvap, Pdxp, Nell2, AI413759, Cd19,
Mapre3, Tomm6, Fbf1, Ap2a1, Elfn2, Sf3a2, Ifit1, Lyz1, Rprml, Ece1, Stac2, 1700091H14Rik, Sobp, Septin5, Slc7a5, Clec3b, Calr, C4b, Igkv6-23, Vgf, Slc25a23, Atp1a3, Flywch1, Tcl1b3, Jup,
Lpl, Apba2, Scn1b, Selenow, Cxcl13, Polr2a, Cdkn1a, Mark2, Atg9a, Pcsk1n, Tet3, Caly, Nrros, Oasl2, Cd68, Them6, Lcn2, C1qc, Smarcc2, Xkr6, Igh-VJ558, Fkbp8, Cyba, Sncb, Plin4,
Wbp2, Arl8a, Scaf1, C030007I01Rik, Grin1, Phyhip, Cd52

Down-regulated or lower (467):
Ezh2, Eml2, Trhde, E230008O15Rik, Atp11c, AI450353, Piga, Cenpc1, Trim59, Ftx, Magef1, Sox2ot, 5530402H23Rik, Otud4, Tmt1a3, Sycp1, Cnpy1, Jade3, Srsf10, Top2b, Rsbn1, Tmem255a, Lrrtm2, Hmcn1, Zfp62,
Insyn2b, Eif2s3y, Zfp60, Gm6756, Prox1, Rps6ka5, 8430436C05RIK, Dimt1, Cpsf6, Rbm3, Ecrg4, Chuk, Abi3bp, Zfp2, Sertad4, Nkrf, Ugt8a, Gm20274, Folh1, Zik1, Slc5a1, Htr2c, Ofd1, C030013E06Rik, 2610319H10Rik,
Neto2, Zfp1006, A330023F24Rik, Hs3st5, Tfrc, Fbxo30, Rlig1, B3galt1, BC022960, Pcdh8, Pxdn, AA386476, Taf4, Spag9, Cep290, Rab30, Zfp930, Schip1, 2810049E08Rik, 5930436O19Rik, 2610005L07Rik, Taf7, Gm1976, Wif1, Rnd3,
4632427E13Rik, Hypk, Calml4, Alg13, 1500004A13Rik, Rif1, D5Ertd798e, B230214O09Rik, AI987944, 1110006E14RIK, Guf1, Jpt2, Elapor2, Med9os, Thoc1, Zxdb, Klhl42, Rnf138, Sirt1, Tll1, Ano3, Trpc1, Sycp3, Ccne2, Zfp658,
Frem1, B130040O20Rik, Iqub, Rsrp1, Zfp781b, Skp2, Max, 2310047K21Rik, C79242, Pde7a, Rbis, Dcaf17, AI503316, Lin7c, 3110035C09Rik, Zfp58, Lin9, Neurod6, A930013F10Rik, Otx2, Akr1c14, Zswim6, Moxd1, Rbm39, Hltf,
Lats1, Chst9, B430007K19RIK, Nckap5, Zfp758, Fnip1, Tbc1d23, Pla2g4a, 9630010G10Rik, Depdc7, Dusp1, Timm9, Cstf3, Rp2, GM20120, Tubb2a-ps2, 5830427D02RIK, Ythdf3, Abcb7, Parp8, Ntf3, 2610202C22Rik, 1700066M21Rik, 4930503L19Rik, Lrig2,
Firre, Cbln1os, Katna1, Zic3, Tent2, Siah1b, Nxpe4, Lrif1, Sostdc1, Gm11266, Caprin2, Snap23, Crnkl1, Aqp1, Ltbp3, Gm2223, Fnbp4, Zfp180, Slc18a2, Lin54, Alg6, A730034C02, Psma1, P2ry12, Chchd7,
Pura, 5730416O20RIK, 4732423E21Rik, Samtor, Nr1d2, AU019752, Zfp160, AA914427, Brwd3, Olfm4, Ythdc2, Plscr2, Slc4a5, AA407881, Qser1, Zfp182, E230008J23Rik, B830007D08Rik, 4833441D16Rik, Kbtbd7, Dyrk1a, Kdm1b, Lratd2, Kcne2, LOC100505087,
1500032P08Rik, D230044B12Rik, Pgap1, Ttc14, Kctd12b, Lcor, Zfp709, Sp3, Cpeb1, Chsy1, Slc16a12, Bend6, Nr4a1, Pdss1, Etfrf1, Cep295, Casp8ap2, D4Ertd298e, Acsl4, Reps2, B3galt2, Tpp2, Atr, Zfp869, Zfp518a,
2810043O03Rik, Fosl2, Cry1, Clic6, Wdr3, Vstm2a, Mis18a, Klf10, Pcgf6, Matn2, LOC553090, 4933411D12Rik, Fos, Mir100hg, BB182297, Clk1, Ttc9c, Srsf12, Ints10, Ppp4r4, Dusp6, D230019N24Rik, Rnft1, 2810019C22Rik, Zfp983,
Snhg14, 2900016J10Rik, Rbm12b1, Dennd4c, Nr4a2, 9430091E24Rik, Cldn11, Nudt12, 4732440D04Rik, Pnn, Mid2, Arhgap21, GM19858, GM19586, Slc25a16, Ctbs, Cdc23, Tmem74, Slc47a1, Agfg1, 2610021A01Rik, Ninl, Hibch, 2810002D19Rik, Zfp874b,
Taf1b, Cibar1, Mapk1ip1l, Cd2ap, Cdkn2aip, Gca, 9330184L24Rik, Zmym1, 2810427A07Rik, Ube3a, Zc3h12c, Kcnj13, Hspa1b, Map4k5, Rnpc3, Atxn3, Mospd2, AU019559, Cldn2, Ahctf1, Slc31a1, Lysmd3, 2610035F20Rik, Gorab, Zfyve16,
Gabpa, Tstd2, Fcho2, Col19a1, 3632454L22Rik, Vegfc, Prpf39, Cacnb2, Zdhhc20, Csnk1g3, Kantr, Arl5a, Fubp3, 9330121K16Rik, Folr1, C330006P03Rik, Coq10b, Snapc1, Xlr4c, Zfp74, Cox7c, Pde4d, Marveld2, Phldb2, LOC100504348,
Zfp263, Srsf7, Dr1, C130015C19, AI662501, 4921524J17Rik, Clpx, A930018M24Rik, Uhrf2, C76555, Pygo1, 6430709C05Rik, Atg16l2, LOC553096, 5830443J22Rik, Sacm1l, Mkrn3, Tent5a, Katnbl1, AA415038, Inpp1, A130012E19Rik, LOC100503146, Rbm12, 9930017N22Rik,
Gpx8, 5730411F24Rik, Ccdc50, H2ac23, Mdfic, Cul4b, Gm10336, Mex3b, Slc39a2, Lrrcc1, Zfp317, Dusp4, Ap1s3, Zbtb35, F5, H2bc21, G2e3, Dixdc1, Morc3, Ufl1, Zfp438, Ovgp1, Taf1d, 5330406M23Rik, 9330177L23RIK,
Cfap69, Rbm15, Zfp975, Usp38, Idi1, Zfp51, Plgrkt, 9030419F21Rik, Tnr, B230114P17Rik, 6530403G13Rik, Sanbr, Cpeb2, D3Wsu106e, Zfp354b, 5830469G19Rik, Mir22hg, Fam53b, Twf1, Ica1l, GM19270, Cdh1, Npas4, Gmpr2, AU014972,
Zfp935, Slc16a7, D930002L09Rik, 5730409N24Rik, Capn7, Cyp51, Zfp354a, D15Ertd509e, 9330118A15Rik, Mynn, Usp9x, Tet2, Col8a2, Cerkl, Nadk2, Arl6ip6, Hps5, Hspa1a, Gmfb, Ppwd1, Tox3, Zfp451, Mei4, Rsl1, 1700040D17Rik,
Fap, Enpp2, Zscan29, Kbtbd8, Rpgr, Hipk3, Amy1, Tasp1, Prkaa1, A130064L14RIK, Syt16, Ppip5k2, Ranbp6, Gm4924, Zfp40, Tmem263, Cxcr4, Nup58, Ccng2, Tsc22d2, Haus6, Caap1, LOC552906, D530037H12Rik, Serinc5,
3110080E11Rik, Ccdc117, Zfp811, Dnah7b, Aasdhppt, Cd38, Pwwp3b, D030020J04Rik, Ankrd49, Lrrtm4, Phf6, Arhgef9, Zfp7, Cfap300, Stradb, Rai2, Zfp229
